# BRD-K35559145_Methotrimeprazine maleat salt_HCC515_24.0_h_10.0_um

Organism: Homo sapiens
Source: Harmonizome dataset LINCS L1000 CMAP Signatures of Differentially Expressed Genes for Small Molecules
Set type: small molecule perturbation
Association: gene-small molecule associations by differential expression of gene following small molecule perturbation
Measurement: gene expression by L1000 assay

Increased expression (75):
1060P11.3, ACP3, ACSL1, ALDH1A1, ALDH3A1, APOD, AQP3, C5AR1, CD14, CD74, CEACAM6, CKAP4, CLCN3, CNPY3, COG7, COL1A2, CRYBG1, CSGALNACT1, CSTA, CTSH, CXCR4, ELOVL5, ERAP2, EREG, FABP7,
FASTKD5, FCN1, G6PD, GJA1, KLK2, KLK3, KRT23, KYNU, LCN2, LGR5, LPAR6, LTF, MAOA, MNDA, MS4A3, MSMB, NEB, NIBAN1, NR1H2, NUPR1, P3H2, PDE4B, PDLIM5, PGD, PLCB1,
PLPP3, PRUNE2, PTK2, QPCT, RGCC, RTN1, S100A12, S100A6, S100A8, S100A9, SCGB1D2, SGK1, SH3BGRL, SLC14A1, SLC1A1, SNAP25, TACSTD2, TGM2, TLK2, TNFRSF21, TNFSF10, TPPP3, VAV3, WNT5A, ZFP36

Decreased expression (41):
- AASDHPPT (aminoadipate-semialdehyde dehydrogenase-phosphopantetheinyl transferase)
- ACACB (acetyl-CoA carboxylase beta)
- ACAT1 (acetyl-CoA acetyltransferase 1)
- ADH1B (alcohol dehydrogenase 1B (class I), beta polypeptide)
- APBB2 (amyloid beta precursor protein binding family B member 2)
- ASPN (asporin)
- BANP (BTG3 associated nuclear protein)
- BEX3 (brain expressed X-linked 3)
- BZW1 (basic leucine zipper and W2 domains 1)
- CDH17 (cadherin 17)
- CDKN1B (cyclin dependent kinase inhibitor 1B)
- CHIC2 (cysteine rich hydrophobic domain 2)
- CNOT7 (CCR4-NOT transcription complex subunit 7)
- CPT1A (carnitine palmitoyltransferase 1A)
- DKK3 (dickkopf Wnt signaling pathway inhibitor 3)
- FABP1 (fatty acid binding protein 1)
- FRZB (frizzled related protein)
- GPM6B (glycoprotein M6B)
- HOXA5 (homeobox A5)
- HSD17B2 (hydroxysteroid 17-beta dehydrogenase 2)
- LSM5 (LSM5 homolog, U6 small nuclear RNA and mRNA degradation associated)
- LYPLA1 (lysophospholipase 1)
- MXRA7 (matrix remodeling associated 7)
- PLS3 (plastin 3)
- PROM1 (prominin 1)
- PRPS2 (phosphoribosyl pyrophosphate synthetase 2)
- PRSS2 (serine protease 2)
- PRSS3 (serine protease 3)
- PSMA7 (proteasome 20S subunit alpha 7)
- QDPR (quinoid dihydropteridine reductase)
- RARRES2 (retinoic acid receptor responder 2)
- RPL37A (ribosomal protein L37a)
- RPS11 (ribosomal protein S11)
- SCG5 (secretogranin V)
- SPINK1 (serine peptidase inhibitor Kazal type 1)
- SULF1 (sulfatase 1)
- TCIM (transcriptional and immune response regulator)
- TIMP3 (TIMP metallopeptidase inhibitor 3)
- TMEM97 (transmembrane protein 97)
- TOX (thymocyte selection associated high mobility group box)
- TSPAN3 (tetraspanin 3)
